MGS1062 Murine C2C12 myotube 6d diff BMP2 induction osteogenic diff v WT GSE51883
Mus musculus, Enrichr library SysMyo Muscle Gene Sets

Study: GSE51883
Set type: genes differentially expressed in disease samples or models against controls
Resource: http://sys-myo.rhcloud.com/

Down-regulated or lower (201):
1110002E22Rik 2200002D01Rik Aamdc Abhd1 Ablim3 Acadl Acsl6 Acta1 Actc1 Actn3 Adss1 Aif1l Alox5 Angpt1 Ankrd10 Apobec2 Art1 Atp1a2 Atp1b1 Atp2a1 Atp2a2 Baiap2l1 BC051019 Bin1 Bmper
C1galt1c1 C1qtnf3 Cap2 Casq1 Casq2 Cav3 Cavin4 Ccdc162 Cd200 Cdh13 Cdkn1a Celf2 Cfl2 Chrna1 Chrnb1 Chrng Cilp Ckm Clcn5 Clic3 Cmbl Col8a1 Cox8b Cryab Csrp3
Ctla2a Ctla2b Ctxn3 Cyp51 Dag1 Deptor Dhcr7 Dhrs7c DUSP13 Dusp3 E2f2 Ebp Eda2r Egln3 Ehd4 Eno3 Erbb3 Fam241a Fbxw7 Fgf21 Fgfrl1 Gprc5c Grtp1 Gyg1 Hes6
Hjv Hrc Hsd11b1 Hspb2 Hspb3 Hspb7 Iffo1 Ighm Itga7 Itgb1bp2 Jsrp1 Jup Klhl30 Klhl40 Klhl41 Ldhb Lincmd1 Lmo7 Lmod2 Lmod3 Lrrc39 Lrrn1 Mamdc2 Mb Mcpt8
Mef2a Mef2c Megf10 Mgp Mrln Ms4a4d Msln Mss51 Mybph Myh1 Myh3 Myh4 Myl4 Mylpf Mymk Mymx Myog Myom2 Myom3 Myoz2 Neb Nes Nox4 Olfm1 Ostm1
Pdlim3 Pea15a Peg3 Pfkm Pgam2 Pgap4 Pgm5 Pkia Pkig Plaat3 Ccn3 Pmaip1 Popdc3 Porcn Prkag3 Pstpip1 Rab40b Rap1gap2 Rassf7 Rbfox1 Rbm24 Reep1 Rtn2 Ryr1 Sap30
Cd36 Scrib Scx Serpinb1a Sertad4 Sgca Sgcg Sh3bgr Slc2a6 Slc44a4 Smim5 Smpx Srl Stac3 Stard10 Stk17b Styxl2 Susd6 Sync Synpo2l Tbx15 Tcap Tceal7 Tecrl Tenm3
Tm6sf1 Tmem158 Tmem182 Tmem38a Tmem38b Tmem62 Tmod1 Tnnc1 Tnnc2 Tnni1 Tnni2 Tnnt1 Tnnt2 Tnnt3 Tpm3 Trdn Trim13 Trim54 Trim63 Tspan32 Tspan7 Ttn Tuba4a Tubb6 Txlnb
Unc45b
